# LJP005 A375 24H-mitoxantrone-3.33

Organism: Homo sapiens
Source: Enrichr library LINCS L1000 Chem Pert
Set type: genes differentially expressed after treatment with a drug or compound
Resource: https://clue.io/

Up-regulated or higher (138):
- ACAT2 (acetyl-CoA acetyltransferase 2)
- ADD3 (adducin 3)
- ADIRF (adipogenesis regulatory factor)
- ALDH5A1 (aldehyde dehydrogenase 5 family member A1)
- ANGPTL2 (angiopoietin like 2)
- AQP1 (aquaporin 1 (Colton blood group))
- ASPN (asporin)
- ASS1 (argininosuccinate synthase 1)
- ATF3 (activating transcription factor 3)
- ATP2A3 (ATPase sarcoplasmic/endoplasmic reticulum Ca2+ transporting 3)
- AZGP1 (alpha-2-glycoprotein 1, zinc-binding)
- BCAM (basal cell adhesion molecule (Lutheran blood group))
- BLNK (B cell linker)
- BSG (basigin (Ok blood group))
- BTG3 (BTG anti-proliferation factor 3)
- C1orf54 (chromosome 1 open reading frame 54)
- C5AR1 (complement C5a receptor 1)
- CALD1 (caldesmon 1)
- CCL2 (C-C motif chemokine ligand 2)
- CCN1 (cellular communication network factor 1)
- CD1E (CD1e molecule)
- CD36 (CD36 molecule (CD36 blood group))
- CD52 (CD52 molecule)
- CD74 (CD74 molecule)
- CDH11 (cadherin 11)
- CES1 (carboxylesterase 1)
- CFB (complement factor B)
- CFD (complement factor D)
- CFH (complement factor H)
- CHAC1 (ChaC glutathione specific gamma-glutamylcyclotransferase 1)
- CILP (cartilage intermediate layer protein)
- CLDN3 (claudin 3)
- CLEC11A (C-type lectin domain containing 11A)
- CLGN (calmegin)
- CLIC5 (CLIC family member 5)
- COL10A1 (collagen type X alpha 1 chain)
- COL11A1 (collagen type XI alpha 1 chain)
- COL1A2 (collagen type I alpha 2 chain)
- COL6A1 (collagen type VI alpha 1 chain)
- CPM (carboxypeptidase M)
- CSRP2 (cysteine and glycine rich protein 2)
- CTSK (cathepsin K)
- CTSS (cathepsin S)
- CXCL10 (C-X-C motif chemokine ligand 10)
- CXCL3 (C-X-C motif chemokine ligand 3)
- CXCL8 (C-X-C motif chemokine ligand 8)
- CXCR4 (C-X-C motif chemokine receptor 4)
- CYP26B1 (cytochrome P450 family 26 subfamily B member 1)
- EFHD1 (EF-hand domain family member D1)
- EGLN3 (egl-9 family hypoxia inducible factor 3)
- EIF5A (eukaryotic translation initiation factor 5A)
- EPHX1 (epoxide hydrolase 1)
- FABP4 (fatty acid binding protein 4)
- FADS2 (fatty acid desaturase 2)
- FGFR3 (fibroblast growth factor receptor 3)
- FILIP1L (filamin A interacting protein 1 like)
- GADD45B (growth arrest and DNA damage inducible beta)
- GATAD1 (GATA zinc finger domain containing 1)
- GFOD1 (Gfo/Idh/MocA-like oxidoreductase domain containing 1)
- GJA1 (gap junction protein alpha 1)
- GLUL (glutamate-ammonia ligase)
- GMPR (guanosine monophosphate reductase)
- GPX3 (glutathione peroxidase 3)
- GREM1 (gremlin 1, DAN family BMP antagonist)
- H1-2 (H1.2 linker histone, cluster member)
- H2BC4 (H2B clustered histone 4)
- H2BC5 (H2B clustered histone 5)
- H2BC9 (H2B clustered histone 9)
- HLA-DQA1 (major histocompatibility complex, class II, DQ alpha 1)
- HLA-DRA (major histocompatibility complex, class II, DR alpha)
- HMGN5 (high mobility group nucleosome binding domain 5)
- IFI6 (interferon alpha inducible protein 6)
- IFITM1 (interferon induced transmembrane protein 1)
- IGFBP2 (insulin like growth factor binding protein 2)
- IGFBP3 (insulin like growth factor binding protein 3)
- ISG15 (ISG15 ubiquitin like modifier)
- ISYNA1 (inositol-3-phosphate synthase 1)
- LAMP3 (lysosome associated membrane protein 3)
- LPXN (leupaxin)
- LRRC15 (leucine rich repeat containing 15)
- LRRC17 (leucine rich repeat containing 17)
- LYZ (lysozyme)
- MDK (midkine)
- MMP1 (matrix metallopeptidase 1)
- MMP9 (matrix metallopeptidase 9)
- MOSPD1 (motile sperm domain containing 1)
- MSLN (mesothelin)
- MSRA (methionine sulfoxide reductase A)
- NCF2 (neutrophil cytosolic factor 2)
- NMU (neuromedin U)
- ORM1 (orosomucoid 1)
- OXCT1 (3-oxoacid CoA-transferase 1)
- PCSK6 (proprotein convertase subtilisin/kexin type 6)
- PDGFRA (platelet derived growth factor receptor alpha)
- PFKL (phosphofructokinase, liver type)
- PIP (prolactin induced protein)
- PLAU (plasminogen activator, urokinase)
- PLVAP (plasmalemma vesicle associated protein)
- PRKAR2B (protein kinase cAMP-dependent type II regulatory subunit beta)
- PTGS1 (prostaglandin-endoperoxide synthase 1)
- PTPN6 (protein tyrosine phosphatase non-receptor type 6)
- RASGRP1 (RAS guanyl releasing protein 1)
- RBP1 (retinol binding protein 1)
- RGCC (regulator of cell cycle)
- RGS16 (regulator of G protein signaling 16)
- RIOK3 (RIO kinase 3)
- RND3 (Rho family GTPase 3)
- RSAD2 (radical S-adenosyl methionine domain containing 2)
- S100A8 (S100 calcium binding protein A8)
- S100A9 (S100 calcium binding protein A9)
- SCGB2A1 (secretoglobin family 2A member 1)
- SCGB2A2 (secretoglobin family 2A member 2)
- SCNN1A (sodium channel epithelial 1 subunit alpha)
- SDC2 (syndecan 2)
- SEC61G (SEC61 translocon subunit gamma)
- SERPINF1 (serpin family F member 1)
- SERPING1 (serpin family G member 1)
- SFRP4 (secreted frizzled related protein 4)
- SH3BGRL (SH3 domain binding glutamate rich protein like)
- SLPI (secretory leukocyte peptidase inhibitor)
- SPDEF (SAM pointed domain containing ETS transcription factor)
- STC1 (stanniocalcin 1)
- SULF1 (sulfatase 1)
- SYNE2 (spectrin repeat containing nuclear envelope protein 2)
- TCF4 (transcription factor 4)
- TFRC (transferrin receptor)
- THY1 (Thy-1 cell surface antigen)
- TMPRSS3 (transmembrane serine protease 3)
- TMSB15A (thymosin beta 15A)
- TPGS2 (tubulin polyglutamylase complex subunit 2)
- TSPAN12 (tetraspanin 12)
- TSPAN6 (tetraspanin 6)
- TSPAN7 (tetraspanin 7)
- TTC39A (tetratricopeptide repeat domain 39A)
- UCHL1 (ubiquitin C-terminal hydrolase L1)
- UCP2 (uncoupling protein 2)
- VTCN1 (V-set domain containing T cell activation inhibitor 1)
- XIST (X inactive specific transcript)

Down-regulated or lower (92):
- ABCF3 (ATP binding cassette subfamily F member 3)
- ADGRG6 (adhesion G protein-coupled receptor G6)
- ADNP (activity dependent neuroprotector homeobox)
- ADO (2-aminoethanethiol dioxygenase)
- AMD1 (adenosylmethionine decarboxylase 1)
- ATMIN (ATM interactor)
- ATP1B1 (ATPase Na+/K+ transporting subunit beta 1)
- BAG3 (BAG cochaperone 3)
- CANT1 (calcium activated nucleotidase 1)
- CCDC85B (coiled-coil domain containing 85B)
- CCNA2 (cyclin A2)
- CCNF (cyclin F)
- CD58 (CD58 molecule)
- CDCA4 (cell division cycle associated 4)
- CDK7 (cyclin dependent kinase 7)
- CEBPZ (CCAAT enhancer binding protein zeta)
- CEMIP2 (cell migration inducing hyaluronidase 2)
- CHEK2 (checkpoint kinase 2)
- CYP1B1 (cytochrome P450 family 1 subfamily B member 1)
- DCLK1 (doublecortin like kinase 1)
- DDIT4 (DNA damage inducible transcript 4)
- DICER1 (dicer 1, ribonuclease III)
- DKK1 (dickkopf Wnt signaling pathway inhibitor 1)
- DNAJB1 (DnaJ heat shock protein family (Hsp40) member B1)
- DUSP4 (dual specificity phosphatase 4)
- DUSP6 (dual specificity phosphatase 6)
- DUSP7 (dual specificity phosphatase 7)
- FAM222B (family with sequence similarity 222 member B)
- FOSL1 (FOS like 1, AP-1 transcription factor subunit)
- FOXJ3 (forkhead box J3)
- GCNT1 (glucosaminyl (N-acetyl) transferase 1)
- GEMIN4 (gem nuclear organelle associated protein 4)
- GSPT2 (G1 to S phase transition 2)
- HOXA5 (homeobox A5)
- HSPA8 (heat shock protein family A (Hsp70) member 8)
- IER3 (immediate early response 3)
- IMP3 (IMP U3 small nucleolar ribonucleoprotein 3)
- ISG20L2 (interferon stimulated exonuclease gene 20 like 2)
- IST1 (IST1 factor associated with ESCRT-III)
- ITGA6 (integrin subunit alpha 6)
- JADE2 (jade family PHD finger 2)
- JMJD6 (jumonji domain containing 6, arginine demethylase and lysine hydroxylase)
- KEAP1 (kelch like ECH associated protein 1)
- KRT18 (keratin 18)
- MAPK6 (mitogen-activated protein kinase 6)
- MAT2A (methionine adenosyltransferase 2A)
- MED1 (mediator complex subunit 1)
- MGP (matrix Gla protein)
- MKNK2 (MAPK interacting serine/threonine kinase 2)
- MRFAP1L1 (Morf4 family associated protein 1 like 1)
- NCK1 (NCK adaptor protein 1)
- NET1 (neuroepithelial cell transforming 1)
- NFIB (nuclear factor I B)
- NOTCH2 (notch receptor 2)
- NR3C1 (nuclear receptor subfamily 3 group C member 1)
- NRIP1 (nuclear receptor interacting protein 1)
- NUP62 (nucleoporin 62)
- PCNA (proliferating cell nuclear antigen)
- PIP4K2B (phosphatidylinositol-5-phosphate 4-kinase type 2 beta)
- PRKCD (protein kinase C delta)
- PRNP (prion protein (Kanno blood group))
- PRP4K (pre-mRNA processing factor kinase PRP4K)
- PUM2 (pumilio RNA binding family member 2)
- RBM15 (RNA binding motif protein 15)
- RPP38 (ribonuclease P/MRP subunit p38)
- RPS11 (ribosomal protein S11)
- RRS1 (regulator of ribosome synthesis 1)
- SATB1 (SATB homeobox 1)
- SCAND1 (SCAN domain containing 1)
- SETD5 (SET domain containing 5)
- SMAD3 (SMAD family member 3)
- SRC (SRC proto-oncogene, non-receptor tyrosine kinase)
- SUV39H1 (SUV39H1 histone lysine methyltransferase)
- SVIL (supervillin)
- TASOR2 (transcription activation suppressor family member 2)
- TBL1X (transducin beta like 1 X-linked)
- TBP (TATA-box binding protein)
- TCN1 (transcobalamin 1)
- TGFBR2 (transforming growth factor beta receptor 2)
- TIPARP (TCDD inducible poly(ADP-ribose) polymerase)
- TM4SF1 (transmembrane 4 L six family member 1)
- TMEM97 (transmembrane protein 97)
- TNFRSF1A (TNF receptor superfamily member 1A)
- TNPO1 (transportin 1)
- TSC22D2 (TSC22 domain family member 2)
- UAP1 (UDP-N-acetylglucosamine pyrophosphorylase 1)
- VEZF1 (vascular endothelial zinc finger 1)
- VGLL4 (vestigial like family member 4)
- WIPF2 (WAS/WASL interacting protein family member 2)
- YTHDF1 (YTH N6-methyladenosine RNA binding protein F1)
- ZBTB38 (zinc finger and BTB domain containing 38)
- ZMIZ1 (zinc finger MIZ-type containing 1)
